# Ligands Encoding Genes Enriched In Microglia Cells PMID25186741

Organism: Mus musculus
Source: Enrichr library HDSigDB Mouse 2021
Set type: gene signatures collected for Huntington's disease research
Resource: https://www.hdinhd.org/

Genes (19):
Ccl4, C1qc, Gdf15, Cst3, Ccl2, Tcn2, Ccl3, Olfm3, C1qb, Ctsb, B2m, Pla2g15, Ly86, Tnf, Tgfb1, Plod1, C1qa, Il1a, Lgals9

Study: PMID:25186741
